Trimetrexate_CHP-212
Homo sapiens, Harmonizome dataset Tahoe Therapeutics Tahoe 100M Perturbation Atlas

Trimetrexate perturbation in CHP-212 cell line (Tahoe Therapeutics)

Set type: drug perturbation
Association: gene-drug perturbation associations by differential expression of gene following drug perturbation
Measurement: gene expression by RNA-seq

Increased expression (100):
- TLE4 (TLE family member 4, transcriptional corepressor)
- VMP1 (vacuole membrane protein 1)
- LGR5 (leucine rich repeat containing G protein-coupled receptor 5)
- DST (dystonin)
- HELZ (helicase with zinc finger)
- TPST1 (tyrosylprotein sulfotransferase 1)
- TMTC2 (transmembrane O-mannosyltransferase targeting cadherins 2)
- ZFC3H1 (zinc finger C3H1-type containing)
- PPFIBP1 (PPFIB scaffold protein 1)
- NRIP1 (nuclear receptor interacting protein 1)
- FNBP1 (formin binding protein 1)
- UBR5 (ubiquitin protein ligase E3 component n-recognin 5)
- CDH10 (cadherin 10)
- KMT2E (lysine methyltransferase 2E (inactive))
- ITPRID2 (ITPR interacting domain containing 2)
- TRIO (trio Rho guanine nucleotide exchange factor)
- DSCAM (DS cell adhesion molecule)
- KLF7 (KLF transcription factor 7)
- MMAB (metabolism of cobalamin associated B)
- HILPDA (hypoxia inducible lipid droplet associated)
- NR4A3 (nuclear receptor subfamily 4 group A member 3)
- SLC2A3 (solute carrier family 2 member 3)
- VEGFA (vascular endothelial growth factor A)
- PALLD (palladin, cytoskeletal associated protein)
- RBPJ (recombination signal binding protein for immunoglobulin kappa J region)
- HOMER1 (homer scaffold protein 1)
- VCL (vinculin)
- CTNNA1 (catenin alpha 1)
- PAPOLA (poly(A) polymerase alpha)
- PDE3A (phosphodiesterase 3A)
- PCBP3 (poly(rC) binding protein 3)
- HERC4 (HECT and RLD domain containing E3 ubiquitin protein ligase 4)
- PFKFB4 (6-phosphofructo-2-kinase/fructose-2,6-biphosphatase 4)
- NPEPPS (aminopeptidase puromycin sensitive)
- CD46 (CD46 molecule)
- LUC7L3 (LUC7 like 3 pre-mRNA splicing factor)
- OGA (O-GlcNAcase)
- ZNF638 (zinc finger protein 638)
- ATP2B1 (ATPase plasma membrane Ca2+ transporting 1)
- PDLIM5 (PDZ and LIM domain 5)
- RASSF8 (Ras association domain family member 8)
- ANO6 (anoctamin 6)
- SH3BP5 (SH3 domain binding protein 5)
- NFAT5 (nuclear factor of activated T cells 5)
- SEPTIN9 (septin 9)
- DGKH (diacylglycerol kinase eta)
- PICALM (phosphatidylinositol binding clathrin assembly protein)
- FOXO3 (forkhead box O3)
- CCNL1 (cyclin L1)
- SPPL3 (signal peptide peptidase like 3)
- COG5 (component of oligomeric golgi complex 5)
- ZSWIM6 (zinc finger SWIM-type containing 6)
- PELI1 (pellino E3 ubiquitin protein ligase 1)
- TOP1 (DNA topoisomerase I)
- TRA2A (transformer 2 alpha homolog)
- MYO1E (myosin IE)
- KPNA4 (karyopherin subunit alpha 4)
- PRKAR1A (protein kinase cAMP-dependent type I regulatory subunit alpha)
- YWHAG (tyrosine 3-monooxygenase/tryptophan 5-monooxygenase activation protein gamma)
- COL4A1 (collagen type IV alpha 1 chain)
- JMJD1C (jumonji domain containing 1C)
- NEK1 (NIMA related kinase 1)
- DKK2 (dickkopf Wnt signaling pathway inhibitor 2)
- SMAD3 (SMAD family member 3)
- TRIM9 (tripartite motif containing 9)
- RBMS1 (RNA binding motif single stranded interacting protein 1)
- PEAK1 (pseudopodium enriched atypical kinase 1)
- KDM3A (lysine demethylase 3A)
- UBE2H (ubiquitin conjugating enzyme E2 H)
- GLCCI1 (glucocorticoid induced 1)
- DPH6 (diphthamine biosynthesis 6)
- PTPRK (protein tyrosine phosphatase receptor type K)
- FAM13A (family with sequence similarity 13 member A)
- TAF1D (TATA-box binding protein associated factor, RNA polymerase I subunit D)
- KDM2A (lysine demethylase 2A)
- FAM107B (family with sequence similarity 107 member B)
- NFE2L1 (NFE2 like bZIP transcription factor 1)
- PPM1D (protein phosphatase, Mg2+/Mn2+ dependent 1D)
- MARCHF7 (membrane associated ring-CH-type finger 7)
- SLITRK6 (SLIT and NTRK like family member 6)
- ZEB1 (zinc finger E-box binding homeobox 1)
- FNDC3A (fibronectin type III domain containing 3A)
- CPEB4 (cytoplasmic polyadenylation element binding protein 4)
- DYNC2I1 (dynein 2 intermediate chain 1)
- CNOT1 (CCR4-NOT transcription complex subunit 1)
- FBXO11 (F-box protein 11)
- RFX2 (regulatory factor X2)
- GHR (growth hormone receptor)
- TOM1L2 (target of myb1 like 2 membrane trafficking protein)
- TUFT1 (tuftelin 1)
- HYCC1 (hyccin PI4KA lipid kinase complex subunit 1)
- PCBP2 (poly(rC) binding protein 2)
- PDE8A (phosphodiesterase 8A)
- UBR1 (ubiquitin protein ligase E3 component n-recognin 1)
- DNMBP (dynamin binding protein)
- ZNF148 (zinc finger protein 148)
- USP47 (ubiquitin specific peptidase 47)
- ZFP36 (ZFP36 zinc finger CCCH-type)
- SCAF11 (SR-related CTD associated factor 11)
- RABGEF1 (RAB guanine nucleotide exchange factor 1)

Decreased expression (100):
LSAMP, NRG1, NALF1, DDX1, RBMS3, GPC5, IGF2, HSP90B1, TPT1, RNF213, CADM2, CPED1, LRP1B, RPL23, PTMA, ACTG1, TCF7L2, COL3A1, THSD4, DLC1, GULP1, CNTN4, SPAG9, BMPR2, PCDH9,
NAP1L1, DDX5, HSPA5, RPL38, DNAH14, LINGO2, RPS12, AUTS2, FRMD4A, MX2, TRIB2, KPNB1, CENPF, RPL34, ATRX, RPL19, EIF3A, IL1RAPL1, EGR1, ENAH, MTHFD1L, COL1A1, BABAM2, LPP, RPL35A,
AHNAK, MAPK10, RIGI, SOX4, RPL37, RPS3, LPIN1, PARP14, SMARCC1, RPS24, DIAPH2, PTPRD, CCDC91, RPS8, TOMM20, TMSB10, IGF1R, CUX1, IRF2BP2, GREM2, PRKCA, NCAM2, BPTF, PDIA3, RPLP0,
ADARB1, CEMIP, RPL17-C18orf32, KDM4C, SYT1, KIF5B, MTAP, ZNF804A, KCNQ5, ZNF124, RALYL, RPL7, ANK3, TBL1XR1, MT2A, DDX17, CALD1, PABPC1, STAT1, OSMR, KIAA1958, NUFIP2, PTPN13, RPL26, TPM4
